Cell-essential genes in SK-N-AS
Homo sapiens, BioGRID ORCS

To identify gene hits at an FDR < 0.05, ORCS estimated FDRs for the CERES Avana dataset using customized gold-standard positive and negative sets of genes. The custom positive set included genes essential in at least 90% of cell lines in both the CERES Avana dataset (PMID:29083409) and the 10 lines included in Bertomeu et al. (PMID:29038160). The custom negative set included genes essential in zero cell lines from one of the two datasets and in <=10% of the other dataset.

Cells: SK-N-AS (Neuroblastoma Cell Line)
Setup: Timecourse, 21 Days
Phenotype: cell proliferation
Library: Avana (CRISPRn, knockout, Cas9)
Format: Pool, negative selection
Genes scored: 17670
Analysis: CERES
Hit criterion: Score.2 (FDR) < 0.05
Study: Meyers RM (2017), PMID 29083409

Hits (2185):
SS18L2, PSMB3, SNRNP200, RAN, DPAGT1, SNRPD1, RPL12, WEE1, EIF2S1, SARS1, PSMA1, RPL4, DONSON, POLR2L, BUB3, AIRIM, PSMA6, CDC123, GINS2, SNRPF, DBR1, MASTL, ZMAT2, PSMD14, CDC23,
PSMD7, CDK7, PRPF19, PSMB6, PHF5A, CDC45, RACK1, NIP7, TSR1, WDR82, POLR2J, PRELID1, LUC7L3, KIF11, RPS20, RPS29, POLR1C, NCBP2, CDC16, DYNLRB1, CHAF1B, RRM2, UTP4, XRCC6, RPS6,
RPL23, MYC, ANKLE2, VPS25, CCT4, YARS1, FARSB, LSM2, RNGTT, TAF1C, HNRNPK, NOP56, GUK1, POLE2, MED11, ZPR1, CPSF4, SF3A1, POLD3, PAFAH1B1, RPAIN, RPL37, PSMB5, PSMA3, GINS1,
POLR2A, AARS1, NCAPG, RPL18, CDCA8, PRPF8, POLR3K, TRMT112, POLR3H, EEF2, POLR3A, NEDD1, CDK1, ATP6V1F, SRSF7, SNRNP25, THAP1, UBL5, ACTL6A, CHEK1, ETF1, CDC5L, HNRNPH1, CLNS1A, TRNT1,
FAU, SOD1, NUP43, RBM22, INTS11, ATP6V0C, SNRPB, DDB1, SF3A2, BUD31, PSMA2, SNAPC3, RUVBL1, TIMELESS, SPC24, RPS13, SMU1, SNRPE, VCP, QARS1, TUBB, COPB1, CHMP2A, TXNL4A, HAUS1,
SF3B5, RPS25, TRRAP, AURKB, HYOU1, KPNB1, TBC1D3C, CDAN1, RFC3, POP5, ALG11, RPS11, RAD21, LYRM4, BIRC5, POLR2I, ARL2, CCT3, DDX10, SEC13, PSMA4, ELP5, ESPL1, CENPW, EIF3A,
GEMIN5, EXOSC8, RPP21, SUPT6H, SNAPC5, DDX49, RPA1, PELP1, RPL10A, DTYMK, PPWD1, NOP58, PSMA5, CIAO3, ORC6, TRAPPC1, ISCU, DDX56, MAK16, COPB2, LRR1, ELP6, RPL3, TOMM22, ALDOA,
RAD9A, SMC2, UBTF, CLTC, NUDT21, PUF60, XAB2, MCM5, OSGEP, SRSF2, POLR2E, KARS1, NFS1, DPH3, SNU13, CDT1, NELFB, NEDD8, CENPN, PRC1, SNAPC1, RPL11, EMC3, RPS9, PLK1,
ACTR6, RNPC3, PCF11, MIS18A, ATP2A2, CCND1, NARS1, ACTR1A, SMC4, RRM1, RPS3, ANAPC11, SF3B4, MMS22L, RFC2, UTP15, ATP6V0B, SF1, POLR2D, DHX33, RPS15A, COPS6, CDC27, PDRG1, TRAPPC3,
COPS3, PCNA, XPO1, TARS1, WDR77, RPL19, NUS1, RPL14, RPL8, PPP4C, POLR3B, SNRPA1, RPL32, TXN, POLR2B, PCBP2, METTL16, RCC1, RPL24, SCAP, RPL7, CENATAC, GPN1, CENPK, CDC20,
RUVBL2, MED8, WDR43, DHX37, ECT2, NOC3L, EIF3CL, AFG2B, POLR2C, SRP54, TOP2A, SBDS, NSF, LONP1, SRBD1, TIMM10, SAE1, DNAJC17, RPS16, WDR18, DUT, ALG2, PDCD11, CCT2, DDX54,
SF3B3, EIF4A1, HAUS6, ANAPC2, PFDN2, LSM8, FCF1, GTPBP4, SRSF3, EIF5, GTF2B, GTF2A2, TUBGCP2, MED30, PSMD6, PGD, MTBP, PRMT1, PSMB2, TRIAP1, CTCF, PSMB4, MTREX, SEPHS2, LSM3,
RPL27, TBCB, RACGAP1, U2AF2, NOL10, RPS8, ECD, GGPS1, CHCHD4, RSL24D1, GPN2, RPL5, BRF2, PPP2R1A, CRCP, SYS1, RTCB, CPSF1, SFPQ, DDX47, DCTN5, PRPF38A, INTS3, CKAP5, PAK1IP1,
BUD23, COPA, GINS3, TONSL, MAD2L2, SPOUT1, DYNC1H1, CDC7, ZNF830, TCP1, HARS1, NAA50, PSMG4, BUB1B, CHD4, SRP14, ZMAT5, INTS9, LTO1, TPX2, PSMA7, HSPA9, RPP40, EIF1AD, NUP93,
PSMC3, CDIPT, KIF18A, GINS4, HAUS5, SNRPD2, URB1, SLC39A7, YJU2, CHMP6, DAD1, EIF3E, NDC80, RPL26, POLD1, SNW1, SNRPD3, GAPDH, PRPF6, URM1, HMGCS1, CPSF3, SDE2, RPL9, ATP6V1B2,
RABGGTB, FBL, PPA1, POLE, ERH, IARS1, EIF3I, KIF23, IMP4, PRPF31, NOP10, RABGGTA, XRN2, PFDN1, EIF3D, MMS19, CIAO2B, TRAPPC4, PSMD4, CFAP298, METTL14, NOL9, MED4, RPS18, PKMYT1,
NUF2, MARS1, UTP20, MOCS3, RPLP2, WDR74, CHAF1A, ARCN1, RFT1, DHX8, SRSF11, WDR5, TOP3A, MED17, CLP1, RPS24, RPS17, RPL7A, RMP64, SSU72, COPS5, PRIM1, NHLRC2, HNRNPM, TINF2,
SGO1, POLR1B, TAMM41, MTOR, RBM25, RPL13, GEMIN6, MCM7, SMG6, DDX55, PPIL1, PRMT5, MCM2, KANSL3, RPLP0, ZBTB11, ROMO1, WDR75, UBA3, WDR55, DDX41, CSTF1, RANGAP1, EPRS1, DMAP1,
DHX15, EXOSC4, ELP3, SMARCB1, PDCD2, XRCC5, IMP3, SNRNP35, SEH1L, UBR4, BANP, RPA3, RPS28, DHPS, PSMD3, FNTB, PIK3C3, DHDDS, PRPF38B, CARS1, SPC25, CIAO1, SNRPG, ZNHIT2, RBM39,
DTL, NVL, LSM7, U2AF1, BYSL, HSPE1, ACTR8, PRELID3B, NIFK, TANGO6, TUBG1, ELL, RBBP5, MIS12, CWC22, TBC1D3H, RPL18A, MRGBP, HINFP, PHB1, WBP11, RPL31, CHMP4B, RBM8A, RPP30,
EXOSC6, ELOB, HNRNPC, CPSF2, EIF4G2, TBL3, MSTO1, ELP1, AURKA, PABPC1, RBM14, POLR3F, RPN1, HSPA5, UTP23, ZCRB1, CINP, PDAP1, DCTN6, UBE2M, TTC4, RRS1, THOC7, ANAPC15, SUPT5H,
UBE2I, LETM1, NOP2, SAP18, WDR12, DYNC1I2, PAXBP1, MIS18BP1, CRNKL1, ARMC7, CHERP, CHORDC1, PWP2, GSPT1, ELP2, TBCA, MED6, SASS6, ADAT2, SLU7, SNRNP27, ICE2, GRWD1, EIF5A, SEC61A1,
NMD3, PSMD13, RPS19, RBBP4, NOL6, SSRP1, RPAP1, PCBP1, SNRPC, KRI1, PSMC5, GPN3, NACA, CDK9, MED1, TRAIP, UPF1, NRDE2, GTF3A, SLC7A6OS, RSL1D1, TUBGCP5, U2SURP, MVD, RPS27A,
EIF2B3, CDC37, CHMP5, CTU2, KTI12, CUL1, RNMT, ATP6V1A, IPO11, YRDC, TOMM40, CSE1L, TPI1, POLA2, TUBGCP4, RRP12, EIF6, SMC3, WARS1, CDC40, ISY1, CNOT3, CHMP3, UBA2, NCBP1,
PPP1R8, ANAPC4, POLR2K, TICRR, EMC1, INTS4, MNAT1, ALG1, UBE2N, NOB1, RAE1, TTI1, TAF6, TSEN2, TARDBP, IK, TTC27, USP5, RPL17, PSMC2, BRIX1, SF3A3, PMPCB, MAU2, PHB2,
EXOSC7, DNAAF10, MDN1, AK6, TOPBP1, PSMD1, WTAP, CSNK2B, MYBL2, CCT8, RPS12, MFAP1, HEMK2, POLR2G, SMG1, ACTR10, PPIL4, GMPPB, URI1, COPS8, OIP5, DDX51, ABCE1, RPL27A, KRR1,
TNPO3, UFD1, CMTR1, SNAPC2, NAE1, SUPT16H, RBM48, CCNH, SRSF10, USP36, GNL3, NDOR1, RPS14, EXOSC10, DCLRE1B, SRRM1, MED9, NOP16, FDXR, ENO1, ILF3, ERCC2, BMS1, BANF1, CCDC86,
GNL2, NOC4L, SRSF1, TUT1, EIF3H, GNB1L, NUTF2, SAP30BP, MCM4, ALG14, METAP1, LTV1, RBM17, PKM, TBCD, GPS1, VARS1, NSMCE1, RBMXL1, RPP14, NRAS, NKAPD1, SF3B1, RPE, CTNNBL1,
POLR1A, NR2C2AP, POLR2F, SACM1L, PFDN6, PSMB7, EIF2B2, RPS23, EIF3G, EXOSC2, NCAPD3, NUBP1, ATP6V1G1, HIRA, RIOK2, WDHD1, BORA, NAPA, NAT10, PMF1, PSMC6, PCID2, SRFBP1, SPCS2, SCFD1,
RAD51, PYROXD1, CSTF3, RPF2, CDC6, FBXO5, NUP133, VIRMA, VPS18, EEF1G, MYBBP1A, NRF1, TAF7, NXF1, SBNO1, HSPD1, NIPBL, NUP88, SNRNP70, ATP1A1, NOP14, PPP1R2, EIF2B1, CACTIN, RPLP1,
PRPF4, PAM16, PPP1R10, DOHH, GEMIN4, GARS1, YEATS4, EIF3B, ANAPC5, NPAT, TTI2, CNIH4, PPIH, EIF4E, INTS5, RPL23A, CCNK, UPF2, PMPCA, PABPN1, RNPS1, TXNRD1, DNAJC11, PES1, RTTN,
GTF3C6, CENPA, EEF1A1, AQR, ACTR2, NCAPH2, RPL35, USPL1, PELO, NAA20, ATP6V1C1, ZBTB35, NLE1, PGAM1, SYMPK, NUP205, RPS5, ATP5F1E, RTRAF, NAA15, MRE11, ATR, DNAJC9, ANAPC13, SPDL1,
CAPZB, PSMB1, LSM11, PTPN23, ZNHIT3, CFAP20, SNRNP40, BRD4, DDOST, RFC5, SKIC8, TRAPPC8, CIAPIN1, LSM6, CDC73, TIMM44, GRPEL1, WDR3, FERMT2, ZC3H18, MRPL21, DOLPP1, SYF2, POLR2H, NSA2,
ZRANB2, STRAP, EBNA1BP2, RRN3, VPS13D, SGF29, PSMD2, SRP72, EP400, TMED7, INTS1, SMN2, C1D, MCM3AP, SHQ1, DDX42, SENP6, SMNDC1, EIF4A3, TMA16, ANAPC1, EAF1, RPS15, TTK, RMI1,
THOC3, YBX1, VMA12, YKT6, DPH6, COPS4, DSN1, EIF3M, CDCA5, NMT1, RBBP6, ELAC2, CEBPZ, DPH1, DARS1, H3C15, TPRKB, TACC3, DDX27, MED18, RRP7A, WDR33, AHCTF1, POLR3C, RTF2,
ARIH1, TPT1, KIN, PLK4, CCNA2, IARS2, HAUS3, DNM2, INCENP, SOD2, MPHOSPH10, TAF2, PSMD11, ZNF207, MAD2L1, VPS28, HSPA14, LSM4, GTF2E1, UTP3, TBCC, RBM19, PPAN, DIS3, EIF3F,
HSD17B12, MARS2, TELO2, DR1, KAT8, FARSA, LSM5, MCM6, E4F1, PGS1, PSMG1, EFTUD2, NELFCD, RPA2, PRKRIP1, PSMG2, MBTPS1, TIMM9, ATP5F1D, EMC7, ZC3H8, TUBE1, SART3, RPS21, CDK6,
IPO7, SEPSECS, GTF2H4, THOC1, GBF1, RPL41, CENPT, THG1L, TRAPPC5, FEN1, PRPF40A, RIOK1, NRBP1, NHP2, DDX24, NCAPD2, SETD1A, PPIL2, DDX23, PPP1R11, TOMM20, UTP18, YARS2, SEM1, ATP6V1E1,
NUP85, ESF1, PRPF3, DDX59, MEPCE, CEP43, PLA2G10, GABPA, FOXD4, TUBGCP6, CCDC174, EXOSC3, CCT5, DDX21, SNAPC4, DDX18, SUGP1, GTF2E2, METAP2, RCL1, DDX5, WDR70, EXOSC5, NOL12, DDX6,
IPO13, TFIP11, DOLK, RPAP2, CEP192, ORC3, AFG2A, DCTN2, COPZ1, TXNL4B, NOL8, VMP1, AP2M1, MED7, SEC61G, UQCRH, NUCLEOLIN, PPP1R7, PSMG3, CDK11A, NUMA1, VHL, RAD17, MED22, ZNF574,
PPIE, HEATR1, ABCF1, TIMM22, DCTN4, VRK1, CENPH, TTF2, CDC42, RBM28, COPS2, AFG3L2, TAF5, NSMCE3, ESS2, FAM86B1, ATP5F1C, CRKL, REV3L, PI4KA, GOSR2, STX5, GTF2H1, WDR25, TSEN54,
RPL36, UBAP1, EIF1, VPS33A, TERF2, TUBA1B, KDM8, ANKRD49, PREB, NFYC, COPG1, SKA3, PAF1, TRAPPC11, KAT5, SON, SNF8, RAC1, HNRNPU, PLRG1, VMA22, POP1, WNK1, POLD2, SF3B2,
TRA2B, NCKAP1, SNIP1, SIN3A, PPP6C, ST20-MTHFS, ZNF217, VPS41, RPS3A, ATRIP, H2BC11, PSTK, POLR3D, RPL38, VEZT, MED10, TADA3, MED26, LENG8, PPP2R3C, TAF8, DDX20, BCAR1, CWF19L2, RBBP8,
SNRNP48, FMC1-LUC7L2, NXT1, POLR3E, SMC5, SMG5, CCAR1, NPLOC4, NUP107, RPRD1B, CTDP1, LARS1, NOP9, AP2S1, SUPV3L1, ZNHIT6, TIMM29, SKP2, AQP7, PTPMT1, MED19, METTL3, UTP11, C9orf78, DPH2,
EIF4G1, XPO5, H2AZ1, YJU2B, RPS7, KDSR, FIP1L1, SART1, SAMM50, MCL1, RPN2, SPRTN, THOC5, DDX1, GTSE1, NUP214, TMEM258, NOL7, OSTC, NSRP1, BTF3, SRCAP, PSMD12, RPL15, CUL2,
BRF1, PSMC4, TFRC, NCAPH, STIL, DHX9, TTC1, CCT6A, STX18, TSG101, GLMN, TIMM13, ANKRD20A2P, VPS51, BUD13, ILF2, DNAJC8, GTF3C5, ARPC4, YEATS2, DNAJA3, ACSL3, NELFA, TOP1, CCDC59,
GLE1, RBSN, ORC4, H2BC13, UTP6, MRPS21, NUP160, SRP19, ICE1, RPL37A, ATP6V1D, TGS1, SURF6, AKIRIN2, UBA52, ZBTB17, TEDC1, EEFSEC, DENR, PDCD5, GTF3C4, TRIT1, POLR1E, COX17, NUBP2,
HAUS4, ACIN1, RIC1, EIF2B5, RPTOR, PTPA, SPCS3, RRP9, OR4F4, IPO9, BOP1, SRSF6, NUP98, HSCB, SRPRA, TBP, WDR7, CCNB1, EWSR1, RRP15, LSG1, PHF12, MRPL43, RARS1, NOPCHAP1,
KANSL2, CDK2, BCLAF1, MRPS23, RFC4, KDM2A, HAPSTR1, SLC35B1, NDUFAB1, PPP1R15B, MRPL39, MRPL4, CLASRP, TSEN34, PSMC1, NUP155, MRPL33, ORC5, VPS45, ARFRP1, SUMO2, RPL7L1, RPSA, CENPP, CTC1,
AGPAT1, BUB1, DHX36, MED28, ANLN, GTF2A1, CD2BP2, GABPB1, GPX4, MED21, TP53RK, CCT7, AAMP, TRMT5, EIF2B4, PWP1, RGPD6, PDPK1, PALB2, EFL1, SKP1, H2BC6, TARS2, BRPF1, INTS7,
DCTN3, KCMF1, GAK, PTK2, UBE2D3, EIF2S2, MRPL12, RNASEH2A, TAF1D, LSM10, OST4, CFDP1, NUP62, NUP54, RNASEH2C, SMC6, CHMP7, RRP1, NOP53, XRCC3, NCAPG2, NUDC, GFER, MED20, TUBD1,
NDE1, SMARCE1, TEX10, ZNF492, TPR, RPL6, NAA25, RPL34, DDX11, TOE1, MRPL57, H2BC14, HMGCR, USP39, MRPS6, PRDM10, CEP152, EARS2, PSMD8, DHX16, PHAX, NAA35, TSPYL5, LENG1, CENPC,
ARF4, TIPIN, RPF1, POLR1F, CTR9, MRPS12, DICER1, HNRNPL, HAND2, FTSJ3, DDX52, SRP68, RPS2, INTS8, METTL1, MRPL54, RBM15, PTCD3, SETD2, EXOSC1, DET1, WDR83, GET3, DCTN1, TAF1B,
TTC14, H2BC4, MAGOH, POT1, EXOC4, MRPL14, RPS27, RBM33, SRRM2, WDR24, PPRC1, MCM3, CPSF6, INTS14, TAF10, PAXIP1, RPS19BP1, GTF2H3, AASDHPPT, ALG8, EMC6, PDCD7, RPAP3, OXSM, ERCC3,
FXN, BRD8, RANBP1, GEMIN7, TUBA1C, KRABD5, PNPT1, DDX39B, EXOC3, IRS2, MCMBP, TUBGCP3, GTF2H2C, MRPL27, KNL1, JAZF1, SARS2, AARS2, HSP90B1, ZCCHC9, H2AC20, ARGLU1, HSPE1-MOB4, DDX19A, SNUPN,
DLGAP5, NPIPA1, HDAC3, TSLIG3B, HYPK, UBC, GPI, MTPAP, CYCS, HJURP, PNKP, INS, FNTA, VPS16, BDP1, RBM42, CHCHD1, UNC45A, MRPS5, DPH5, PRRC2A, TEDC2, ATXN10, NSMCE2, ORC1,
POTEG, ATP6V1H, DRAP1, BAP1, PNN, CEP131, RPP38, EMC4, MFN2, DIMT1, NOL11, TRMT6, DNLZ, POP7, ZNF676, H3C13, COP1, THAP12, UBR5, NDUFS5, MIPEP, SRP9, ATP5MF, EIF3J, CUL3,
NFYB, NFRKB, CBLL1, GFM1, RARS2, SNRPA, NPM1, SKIC2, C19orf53, ACTR3, LAMTOR2, MVK, HAUS8, ZWINT, DAP3, OTOP1, XRCC2, ELP4, MRPS27, MRPL55, RNF20, FAM32A, LINC03124, ALG1L1P, TRMT61A,
UBA5, YPEL5, PTDSS1, LCE1C, MRPL45, GTF2F2, PARS2, CHTF8, CEP85, ATL2, MRPL53, GGTLC2, GOLGA8K, AATF, HARS2, RTEL1, MIOS, MRTO4, ELOF1, ZNF559, CDIN1, CHMP1A, ARMC6, BCAS2, ZNG1B,
SCAF4, PNO1, HUS1, CEP135, SRF, GPATCH1, BRCA2, GLRX3, SF3B6, INO80, MRPL34, SDAD1, MED31, UFM1, MRPL38, INTS2, HGS, NOLC1, WDR46, ABT1, NUDCD3, SEC61B, SUPT4H1, DNAJC2, MED27,
EIF4B, LAMTOR4, USP8, SRRT, PPIA, RNF40, PPARGC1B, MRPS34, COPE, PFDN4, KMT2A, CTU1, LAMTOR1, EPN3, TEN1, BARD1, MRPL10, SPICE1, HAUS2, RPL17-C18orf32, PPY, PPP4R2, GJA3, YY1, H2AX,
VPS72, SSB, MRPS25, NOC2L, UBE3D, MZT1, IFITM3, ATP5F1B, TICAM2, OR5K2, MRPL28, RAD51D, LCMT1, RAD51C, SRPRB, SFSWAP, TLN1, PAGR1, LAMTOR3, CNN2, CWC25, HECTD1, ADAT3, RBX1, NDUFAF8,
POP4, MRPL16, PFDN5, LRPPRC, MED29, DNM1L, UBE2C, MRPL18, INTS15, MRPS16, MRPL35, NCDN, TXNDC17, COX7C, LIN52, DDA1, GTF3C1, GTF3C3, FAM25G, SMG7, KLC2, ELOC, FARS2, RHEB, CNOT9,
MRPL49, KIF14, MRPS24, WRAP53, USP37, EEF1B2, CEP120, ZNF317, TUBB8, BNIP1, DIDO1, DHX29, ARPC3, CMPK1, ZNG1E, YTHDC1, CDC26, PRPF39, CXXC1, SUZ12, ZNHIT1, GET1, SETDB1, TPP2, EED,
UBE2L3, ATF4, TBCE, PIK3R4, WDR1, SKA1, OSBP, MRPS22, PYM1, URB2, STT3A, STRIP1, OR7A17, MRPL15, PPP1R12A, RUMY2, NOM1, LDB1, RAB6A, UTP25, RPL36AL, CCDC12, ASF1B, QRSL1, UQCRFS1,
ARPC2, SLC2A1, SMARCA4, SPDYE1, RAD1, FNBP4, DGCR8, SARNP, IFITM2, MRPS7, GOLGA6A, CEP55, RBAK-RBAKDN, GALP, SEC16A, DDX46, GSTT2B, H2BC3, LARS2, RPL35A, FIS1, MRPS11, MED24, CTAGE9, H2BC15,
SUGT1, CNOT1, TFB2M, MSRB1, DYNLL1, MICOS10, COX5A, ZNF442, MYO1H, NBPF3, CYB5R4, CFL1, CLSPN, AHCYL1, SDC1, YTHDF2, KRTAP5-7, CYFIP1, EEF2KMT, DNAJB6, EXOC5, DDX19B, ERAL1, RPL29, TWNK,
PTBP1, MRPS18B, MRPL36, NDUFB10, AAR2, TCERG1, ANAPC10, C8orf33, SAP130, DHX35, HMGB1, AGAP6, ALYREF, ING3, HSPA8, PCNT, ATAD5, HSF1, THOC6, ZNF254, POGZ, ILK, INTS13, WAC, PARN,
MST1, RGP1, BET1, RPL30, RTF1, DLG1, MCRS1, PSME1, BRK1, RNF14, CENPX, GTF2H2, ZMYND8, MRPS14, SP2, NDUFA6, KANSL1, UBA6, TTF1, VPS29, H2AC13, BRAT1, TRNAU1AP, SEPHS1, EDC4,
GTF3C2, UQCRC2, LIN54, EPC2, PRPF18, ASH1L, MRPS9, ZFR, MED25, DYNC1LI2, PDCL, TRAF2, SREK1, PPP2CA, TERF1, DRG1, BTAF1, PIK3CA, OR7A10, XRN1, HBS1L, ADSL, GMPS, SINHCAF, NAF1,
IYD, ZW10, TSFM, WDR4, KDM4A, METTL23, CENPO, NPIPA5, DNMT1, NDC1, SIVA1, RSRC2, NELFE, MEX3A, FGF10, ELAVL1, SHOC2, USP7, FAM133B, NOTCH2NLA, VPS35, SLC25A3, NUP153, ZNF335, RBM4,
USP17L5, ASH2L, NDUFA11, AURKAIP1, CENPL, CYC1, HMGA1, NDUFS3, PFN1, PRP4K, BRCA1, ADRM1, CWC27, CAND1, TMX2, SULT1E1, MRPL32, BOLA2, VARS2, ZNG1C, PXN, MRPL41, RANBP2, ASPM, WBP1L,
TAF1A, MEN1, MRPL20, TIMM23, HAMP, POLE3, LRRC37B, ZNF253, MOG, FDPS, ALG6, RNF4, DCPS, NUDT4, ATP5F1A, POLG2, EXOC7, ITGAV, MRPL2, NSL1, STARD7, CENPE, YAE1, GOLGA6L6, WARS2,
EXOSC9, WRAP73, MRPL13, 729574, COQ4, RAC3, HMGN2, OR11H1, TADA2B, ADAR, FRG2C, SOCS3, DHX38, H2AC12, SSBP1, FZR1, EIF3L, UCHL5, SLC25A26, MRPS10, MPHOSPH6, SLBP, EHMT2, ENY2, C1QBP,
KIF20A, SDHD, UVRAG, BTF3L4, PTCD1, TOMM70, RBM5, NDUFB7, MAD2L1BP, NGDN, ZFP69B, DPY19L2, ARGFX, DROSHA, PMM2, PRKRA, ZNF133, AHCY, CRLS1, CCNL1, NDUFA13, PSMD9, TRMT10C, MTG2, NUCB1,
UFL1, TBC1D3B, RCC1L, ZFC3H1, PNISR, CSK, TDP2, RPUSD4, COG3, DPY30, TAF13, ARID3A, RIF1, NFKBIE, PPA2, ZC3H3, CSNK1A1, CCP110, PGLS, GATA3, RHOQ, PPP4R3A, MRPS35, RNF8, RNASEH2B,
NUP35, LIMS1, ELOA3BP, MZF1, TNNT2, PSD4, TFAM, PRORP, PDCD6, TEPSIN, CFD, NDUFS1, C1QTNF4, CKS1B, TIPRL, TIMCC, CEP295, IGF1R, ADNP, STK11, USP10, ATP2B1, POLRMT, H2AC4, EIF5B,
H2AC18, KNTC1, TFDP1, ISL1, DSCR4, H3-3A, LARP1, SDHC, PTMA, ZNF236, SLC30A9, SPDYE2, STX12, ZBTB2, KIF20B, PLEKHG3, RCOR1, SLC7A8, NDUFB4, MRPL22, CHGA, FAF2, PIGB, WDR83OS, RRAGA,
INTS6, MRPL23, OR2M3, POMP, KLHL11, OR1J1, CDK4, MRPS28, CRIPTO, VPS52, FDX2, CHTF18, TEFM, FRG2, STRN, PGP, SSBP3, SAFB2, ISG20L2, NPIPB5, CSDE1, MRPS26, GCN1, UQCRB, REXO2,
SCNM1, ACLY, BCL9, ZC3H13, TADA1, PINX1, NPIPB6, OR1D2, TSLIG1, FASTKD5, MDC1, RAD50, MKNK1, ISCA2, RRAGC, TKT, PRODH, FRG1, EXOC2, WDR59, PA2G4, LARP4, MTRNR2L8, NBEAL1, NFATC2IP,
STN1, SLC22A25, SLC31A1, EDAR, OXA1L, NDUFB3, MRPL9, ZNF284, MRPL3, DNTTIP2, SGSM2, ATP5PF, EMC2, ZC3H4, MAT2A, RMP24, CNOT2, GTF2F1, POU5F1B, SPG21, RPIA, LRRC37A3, MYH9, EAPP, MRPS18A,
SEC63, KRTAP5-9, MIB1, CYP4F11, CPAP, EZH2, PPL, PDE4DIP, RARRES2, CHTOP, GJC1, NPB, CASC3, IFT70A, OR4K1, QRICH1, PUM1, TAF4, MRPL51, VEZF1, NEMF, C19orf25, SKIC3, PHOX2B, PC,
NSMCE4A, CDK13, DHFR, ASCC3, API5, RFC1, RRP36, TMEM240, ZNF468, USH1G, BHMT2, SET, PHF23, THUMPD1, PRRC2C, SERBP1, RANBP3, SLX9, TGFBRAP1, ZNF763, HLA-C, TUFM, DPM2, CPAMD8, PHC2,
UPF3A, MATR3, ARL4D, OGFR, KRTCAP2, PLAGL2, COA5, MSL1, WDR73, ZNF692, MCM10, PRR12, COIL, ATP5PB, MRPS30, PALM2AKAP2, TBC1D31, HDAC2, MANF, ZNF728, NDUFB8, SPATA31A6, OR2T3, GPR17, SDHAF2,
STON1-GTF2A1L, ACTR1B, ABCG1, NRDC, AAAS, CBLN1, COX6C, ZNF816-ZNF321P, UBXN4, C19orf67, POLR1H, MIMS1, HSD11B1L, CACNB3, PTTG1, CCS, CDK12, DMRTA2, NAGLU, ATP5ME, CENPS, INO80B, RPL28, TFPT, NDUFB6,
GOLGA8R, DDN, COG2, CLK2, COQ7, ABHD13, CAP1, SLC7A5, NEK6, MRPL44, NSUN4, LIN9, ELMO2, PCYT1A, KRT8, OR4A47, HMGXB3, RABL2A, KHDC4, NDUFB9, THAP11, TSC22D2, H3C1, PALM, HNRNPA1L2,
MOK, NPEPPS, ETFB, ZFP90, MLST8, PPAN-P2RY11, KMT2B, CSNK1D, KBTBD2, ZSCAN20, EXOC8, HOXD13, FOXL2, CHLSN, RINT1, RBM18, NDUFS2, ACTG1, WBP4, AVEN, ARMC5, FURIN, TUBA1A, VPS54, KPNA6,
FSAF1, TMED2, MRPL17, GOLGA8N, LST1, ATP6V0D1, UBALD1, MRPL30, PSRC1, CPNE7
